troglitazone-4456
Homo sapiens, Harmonizome dataset CMAP Signatures of Differentially Expressed Genes for Small Molecules

Set type: small molecule perturbation
Association: gene-small molecule associations by differential expression of gene following small molecule perturbation
Measurement: gene expression by microarray

Increased expression (99):
RGS4, SORBS1, RAB36, DUSP1, TNFAIP3, ELOVL4, AQP3, PODNL1, ACSM3, CDH7, ARL14, KRT37, STAT4, LAMA4, SIM2, NPY2R, OASL, RAP1GAP, STOML1, CCNK, KANSL3, ATP10A, HSPA6, ITGA2, SLC30A1,
SFTPB, NECTIN1, SNCG, CEACAM1, PTGES, GK, SIX3, PLK3, PHLDA3, TNFSF4, BAMBI, LPIN1, RNF32, LYPD3, TRIM14, JUN, MCF2L, IRS2, FYB1, FCAR, NNMT, CD1A, C11orf16, PDLIM4, PTGER2,
PDK4, ATP2A1, OAS1, PRKCD, ADCK2, DUSP2, RALGPS2, PPP2R3A, BRINP2, ETS1, DHRS9, PKP4, CSF2, EGR1, KLF13, FABP4, AMIGO2, ARC, PLIN2, ACACB, TLN2, CCNA1, EXOSC1, CITED2, HMGCS2,
STK17B, SH3BP2, ANGPTL4, AKR1C1, SSX3, PTGER4, PIM1, NCAPH2, PDE10A, ARHGAP26, CHST11, IL1B, RUNX1, SCN9A, ADAM5, NFE2L3, MYC, FOS, ENOX2, AKR1C2, DGKE, ATF3, BICDL1, RHOB

Decreased expression (97):
- ABI3BP (ABI family member 3 binding protein)
- ANKZF1 (ankyrin repeat and zinc finger peptidyl tRNA hydrolase 1)
- ARSB (arylsulfatase B)
- B3GALT4 (beta-1,3-galactosyltransferase 4)
- BAHCC1 (BAH domain and coiled-coil containing 1)
- BDNF (brain derived neurotrophic factor)
- BIRC3 (baculoviral IAP repeat containing 3)
- BNC1 (basonuclin zinc finger protein 1)
- BTBD2 (BTB domain containing 2)
- C1R (complement C1r)
- C8ORF60
- CCN1 (cellular communication network factor 1)
- CCN2 (cellular communication network factor 2)
- CCP110 (centriolar coiled-coil protein 110)
- CISH (cytokine inducible SH2 containing protein)
- CNKSR1 (connector enhancer of kinase suppressor of Ras 1)
- COL5A2 (collagen type V alpha 2 chain)
- CXCL1 (C-X-C motif chemokine ligand 1)
- CXCL6 (C-X-C motif chemokine ligand 6)
- DDIT4 (DNA damage inducible transcript 4)
- DEAF1 (DEAF1 transcription factor)
- DENND3 (DENN domain containing 3)
- DNAJB2 (DnaJ heat shock protein family (Hsp40) member B2)
- EAF2 (ELL associated factor 2)
- EXD3 (exonuclease 3'-5' domain containing 3)
- FZD8 (frizzled class receptor 8)
- GNA14 (G protein subunit alpha 14)
- GPNMB (glycoprotein nmb)
- GRPR (gastrin releasing peptide receptor)
- HDAC7 (histone deacetylase 7)
- HLA-DMA (major histocompatibility complex, class II, DM alpha)
- HOXA1 (homeobox A1)
- ID3 (inhibitor of DNA binding 3)
- IFIT1 (interferon induced protein with tetratricopeptide repeats 1)
- IL18 (interleukin 18)
- IL1RAPL2 (interleukin 1 receptor accessory protein like 2)
- IL33 (interleukin 33)
- INAVA (innate immunity activator)
- INHBB (inhibin subunit beta B)
- ITGA5 (integrin subunit alpha 5)
- ITGB2 (integrin subunit beta 2)
- KCNS3 (potassium voltage-gated channel modifier subfamily S member 3)
- KLHL27 (kelch like family member 27)
- LINC00597 (long independently transcribed non-coding RNA 597)
- LOC100286895 (cell division cycle 27 homolog pseudogene)
- LYL1 (LYL1 basic helix-loop-helix family member)
- LYPD1 (LY6/PLAUR domain containing 1)
- MAMLD1 (mastermind like domain containing 1)
- MAP3K14 (mitogen-activated protein kinase kinase kinase 14)
- MCOLN3 (mucolipin TRP cation channel 3)
- MEIS1 (Meis homeobox 1)
- MFGE8 (milk fat globule EGF and factor V/VIII domain containing)
- MPI (mannose phosphate isomerase)
- MUC3B (mucin 3B, cell surface associated)
- MXD3 (MAX dimerization protein 3)
- NCALD (neurocalcin delta)
- NPFFR1 (neuropeptide FF receptor 1)
- NR3C2 (nuclear receptor subfamily 3 group C member 2)
- OLFML2B (olfactomedin like 2B)
- PHC1 (polyhomeotic homolog 1)
- PLAT (plasminogen activator, tissue type)
- PLK2 (polo like kinase 2)
- PLPP3 (phospholipid phosphatase 3)
- PNRC1 (proline rich nuclear receptor coactivator 1)
- POM121 (POM121 transmembrane nucleoporin)
- PPARG (peroxisome proliferator activated receptor gamma)
- PPP1R13L (protein phosphatase 1 regulatory subunit 13 like)
- PRELID3A (PRELI domain containing 3A)
- PRR15L (proline rich 15 like)
- PTK7 (protein tyrosine kinase 7 (inactive))
- RGS2 (regulator of G protein signaling 2)
- RNF122 (ring finger protein 122)
- RNF126P1 (ring finger protein 126 pseudogene 1)
- RNF39 (ring finger protein 39)
- RUSC2 (RUN and SH3 domain containing 2)
- SCEL (sciellin)
- SELL (selectin L)
- SEMA4D (semaphorin 4D)
- SKIC2 (SKI2 subunit of superkiller complex)
- SLC46A3 (solute carrier family 46 member 3)
- SPRY1 (sprouty RTK signaling antagonist 1)
- ST3GAL5 (ST3 beta-galactoside alpha-2,3-sialyltransferase 5)
- SULT2B1 (sulfotransferase family 2B member 1)
- TAB1 (TGF-beta activated kinase 1 (MAP3K7) binding protein 1)
- TAGLN3 (transgelin 3)
- TENT5A (terminal nucleotidyltransferase 5A)
- TMEM156 (transmembrane protein 156)
- TNFSF13 (TNF superfamily member 13)
- TREX1 (three prime repair exonuclease 1)
- TRIB2 (tribbles pseudokinase 2)
- UNC119 (unc-119 lipid binding chaperone)
- WNT10B (Wnt family member 10B)
- WNT16 (Wnt family member 16)
- ZBED1 (zinc finger BED-type containing 1)
- ZNF205 (zinc finger protein 205)
- ZNF492 (zinc finger protein 492)
- ZNF573 (zinc finger protein 573)
